Ronin Thap11 Knock Retina GSE74822 1
Mus musculus, Enrichr library RNAseq Automatic GEO Signatures Mouse

Study: GSE74822
Set type: genes differentially expressed between conditions of a GEO RNA-seq study

Up-regulated or higher (250):
3110053B16Rik, 4933405L10Rik, 5730507C01Rik, 6330549D23Rik, Abcd4, Acly, Acsl1, Adss1, Aen, Alg14, Alkbh4, Anxa11, Apba3, Aph1c, Arsk, Asns, Asphd2, Atg4a, Atic, Atp5mc1, AW551984, Awat2, Bbs9, Bid, Bloc1s2-ps,
C1qtnf2, Ca12, Ca14, Calr3, Cap2, Caprin2, Casp7, Castor2, Ccdc126, Ccdc150, Ccdc28a, Cdc6, Cdh17, Cdkn1a, Cep162, Cep290, Cfap61, Cfap96, Chac1, Chchd4, Chek2, Cmas, Cpeb1, Cpne7, Cryaa,
Cyb561, Cyb561d2, Dcaf17, Dctd, Dcun1d2, Dhx33, Dmac2, Dnai3, Dok5, Dph1, Dph2, Dtx2, Dus4l, Dync1i1, Eda2r, Edem2, Elmod3, Elp6, Emsy, Eno4, Hlf, Erfe, Ero1b, Exoc4, Exosc1,
Fabp3, Fabp3-ps1, Fam53c, Fbxl9, Fbxo17, Fbxw19, Fcsk, Fntb, Foxa3, Foxred2, Ftl1-ps1, Ftsj1, Fyco1, G6pc3, Gfus, Gid4, Gm13146, Gm13167, Gm13241, Gm18190, Gm18609, Gm20474, Gm26920, Gm4613, Gm5113,
Gm5874, Gm6206, Gng4, Grk4, Gsk3a, Gsto1, Gtse1, Hbp1, Htra2, Ier5l, Ift88, Impdh1, Ino80e, Josd2, Kcnn2, Kctd13, Klhl21, Ldoc1, Lenep, Lipt1, Lpxn, Lrrc51, Lta4h, Lysmd1, Manba,
Masp2, Med24, Mei4, Men1, Mettl27, Mfsd11, Mindy4, Mterf1a, Myl6b, Myo1f, Naa38, Ndrg3, Neurog1, Nhlh1, Nkiras1, Nln, Arc, Nosip, Nr6a1, Nt5dc3, Nxph4, Oaz2-ps, Ogfod1, Pacc1, Pacrg,
Parp16, Pcdhb22, Per2, Pex26, Pgap6, Pibf1, Pip5kl1, Pisd, Pnpla7, Pnpo, Ppp2r2b, Ppp2r5b, Prkn, Prmt3, Prorp, Prss41, Pus7, Pycr1, Qpct, Rabl3, Rbm46, Rcl1, Rlig1, RP23-328F3.4, RP24-77E13.10,
Rpp25, Rras, Rubcn, Scfd2, Scn11a, Serpini1, Sgsm3, Shmt1, Sirt2, Slc15a2, Slc29a1, Slc35c1, Slc38a3, Slc3a2, Slc43a1, Slc5a6, Slc7a2, Slc7a3, Smim11, Smim13, Snrnp48, Sp6, Srm, Stambpl1, Stradb, Stx4a,
Swt1, Sync, Taf8, Tbc1d25, Polk, Tmem129, Tmem43, Traf7, Trappc3, Trim32, Trim66, Trmt10a, Trp73, Trpm5, Tsacc, Ttc41, Ttll9, Ubac1, Ubald1, Ubl7, Ubxn8, Ufsp2, Usp2, Vezt, Vipas39,
Vmn2r29, Wdr12, Wwox, Xlr3b, Xlr4b, Xrra1, Zdhhc16, Zfp125, Zfp174, Zfp189, Zfp268, Zfp446, Zfp459, Zfp473, Zfp566, Zfp599, Zfp772, Zfp979, Zfp984, Zfp991, Zfp992, Zfp993, Zfyve19, Znf41-ps

Down-regulated or lower (250):
1110004F10Rik 2810047C21Rik1 4931414P19Rik A130051J06Rik Abca9 Abcc5 Ablim2 Acad8 Acp6 Adam22 Adamts1 Adck1 Ahnak AI464131 Alas2 Aldh1a3 Amt Ap5s1 Asb13 Atg4c Atl3 Atp2b4 BC068281 Bckdk Bcl2l12
Bod1 Bola1 Bub1b Camk4 Capn15 Cbr4 Ccdc163 Ccdc22 Ccdc33 Cdc42bpg Cdk5 Cenpf Clpb Cntd1 Coa3 Col9a1 Coq10a Ctif Ctns Ctu1 D630044L22Rik Daam1 Ddr2 Ddx4 Dnajc18
Dnajc28 Dpm3 Dstyk Dync2li1 Efna5 Eml6 Enox2 Exoc6b Fam234b Fam78a Fat3 Fbn2 Fbxo9 Fgfr1 Flt1 Foxo4 Foxp3 Frem1 Frem2 Fsd1 Galm Gdap1 Gm12411 Gm20482 Gm26587
Gm4742 Gm9385 Gmppa Gpd1l Gpt2 Gria1 Gtf2h4 H2az2 Hba-a1 Hba-a2 Hbb-bs Hcfc1r1 Hmg20a Hpse2 Hs3st4 Huwe1 Idi1-ps1 Ifit2 Ifit3 Ift70a1 Iftap Igf2r Inpp5b Iqgap3 Irf2bp1
Itga9 Jtb Katnal1 Kbtbd6 Kcnn3 Kctd17 Kmt2a Letm1 Lgi4 Lmnb2 Lrp2 Ltbp1 Macrod1 Map2k6 Map3k10 Marchf5 Mdh1 Mettl26 Mfsd2a Micos13 Mlph Mmachc Mocs1 Mon1a Mpped1
Mrpl24 Mrpl34 Mrpl54 Mtrf1 Myo1e Myom2 Napb Nell1 Nicn1 Nudt12 Nup205 Nxpe4 Ophn1 P2rx1 Pappa2 Pcdh19 Pdia5 Pemt Plpp7 Poglut2 Pomgnt2 Ppcdc Prcc Prim1 Pus3
Rab29 Rab3c Rabac1 Rad18 Ralbp1 Rasip1 Rbbp9 Rcn3 Rdh12 Rdh14 Rnaseh2c RP23-67F4.3 Rpgrip1l Rpia Rps9 Sall4 Samd12 Scn2a Setmar Sfxn5 Sgf29 Shmt2 Slc13a4 Slc35b4 Nat2
Slc38a7 Smarcal1 Smim26 Srcap Stk10 Styx Syde1 Syne2 Syt3 Tbc1d2b Tbc1d8b Tenm3 Tenm4 Tfpi Thap11 Thtpa Thyn1 Tmem115 Tmem132b Tmem245 Tmem265 Tmem74 Tmub1 Tor2a Trim56
Trmt10b Trub1 Ubxn4 Uqcr10 Usp40 Utrn Vps41 Wdr59 Wdtc1 Zbtb20 Zc4h2 Zdhhc14 Zfp108 Zfp109 Zfp110 Zfp111 Zfp114 Zfp169 Zfp239 Zfp286 Zfp317 Zfp334 Zfp354a Zfp358 Zfp383
Zfp418 Zfp420 Zfp455 Zfp456 Zfp493 Zfp551 Zfp582 Zfp605 Zfp661 Zfp697 Zfp72 Zfp738 Zfp74 Zfp773 Zfp790 Zfp84 Zfp862-ps Zfp879 Zfp93 Zfp940 Zfp954 Zfyve28 Zim1 Zmat5 Zscan22
